Gene set: AB-37-JM16_0.1uM
Species: Homo sapiens
Database: Harmonizome dataset NIBR DRUG-seq U2OS MoA Box Gene Expression Profiles
Description: Dose=0.1uM, (1aR,7aS,10aS,10bS)-1a,5-dimethyl-8-methylidene-2,3,6,7,7a,8,10a,10b-octahydrooxireno[9,10]cyclodeca[1,2-b]furan-9(1aH)-one, NF-kappaB (NFKB) Activation Inhibitors targeting IKBKB (Novartis, 6473881)
Link: https://pubchem.ncbi.nlm.nih.gov/compound/6473881
Set type: drug perturbation
Association: gene-drug perturbation associations by differential expression of gene following drug perturbation
Measurement: gene expression by RNA-seq

Increased expression (23):
SRL PPDPF SNRPD2 MYL6 TNNT1 PRKCG HSPB1 TIMM8B AAR2 NAT14 LMNA SLC12A5 FLNA RARRES2 SRMS KRT17 HIGD2A TARS2 CDC20 GNA11 COX8A TIMM44 NUDT2

Decreased expression (98):
HNRNPH3 PAICS GGA2 MTOR CDK1 COMMD3-BMI1 AKT3 SLC25A4 ST20-MTHFS BNIP3L BLOC1S2 MRPL47 NAA50 FAM156B BEST1 DCAF13 SSR1 SEPTIN2 ARG2 HINT3 GMNN TMEM33 PTGES3 COA6 DSTN
HMGB1 C12orf75 NUDT11 CGGBP1 PSMD11 NDUFAF6 CEP85 RTRAF CEP55 ATP5PB OIP5 SCOC CCNL2 PKIB APOLD1 USP3 ALG8 SERBP1 TXNDC9 NPC2 BUB1B RPL22 ACADM CCT6A RAI1
MAGOHB PABPC1L LYSMD2 NSG1 CLPX PPIA PGM3 RPS13 TAF7 CRLS1 LTA4H BZW2 EIF4A2 GOPC TMEM243 PCLAF FBXO9 SPCS3 MTDH RSRC2 ACCS MTCH2 RPS24 CKS2 THEM4
SMC4 PHF20L1 TSG101 ATP5F1C CD47 WBP11 PTPN14 MIMS2 CDK2 PSMG2 TSPAN6 GADD45A LOX LSM8 ARPC5 EID1 RPS27A ESCO2 PPIF ACOT2 ITGB3BP TMSB10 ZNF22
